Organism: Homo sapiens
Source: Harmonizome dataset CM4AI KOLF21J CRISPRi Gene Perturbation Atlas
Set type: gene perturbation
Association: gene-gene perturbation associations by differential expression of gene A following perturbation of gene B
Measurement: gene expression by RNA-seq

Increased expression (247):
FNDC1, CNTFR, ZAR1L, P2RX2, FNDC7, OPRL1, CFAP47, DMRTA2, PKDREJ, CETP, UPB1, SLC26A4, RSPH6A, CPZ, SCRT2, ZEB2, MIP, OR2A42, GPR151, NPFF, ERICH6B, SERF1A, ADRA1B, VIT, ANGPTL3,
FXYD2, BNC1, CRYGN, RHCG, LBX2, RNF17, GRAP2, TRPV5, COXFA4L2, EN1, SPINK7, GPR179, OR52A5, SULT6B1, EXOC3L4, CARD18, CARD16, CEMP1, SRMS, IL33, CCDC83, ZNF467, ALPK2, MYOM2, C19orf67,
PTGER2, USP50, NFAM1, SMIM5, SLC15A4, MUC5B, TM4SF20, PECAM1, CRH, C8orf74, GCKR, SLC26A1, KRABD1, MCHR2, HTRA4, SRGN, TRIM31, OR1C1, BDKRB2, BDKRB1, LOC124906892, KCND3, GBP3, CGB3, DUSP29,
FAM240C, NOTCH2NLB, C8orf90, AKAIN1, IHO1, H2BW2, ODAPH, DEFB131B, GARIN1A, DYNLRB2, F5, TMEM235, CHRD, NXPE4, TMEM275, TLE6, GDA, ACTL10, PLVAP, TPBGL, CYP3A4, GDF10, SH3TC1, CLEC6A, CNTN6,
UGT2A1, MOV10L1, FRY, FRK, SBSN, SPDYC, MC1R, HLX, SCGB1A1, OXGR1, LRTM2, ZNF541, CSTA, DPRX, CRYBB3, CXCR2, LCN1, CAMK2A, ADAM7, CT55, KRTAP5-10, AKR1B15, GLOD5, ZMYND15, DES,
SMIM22, PMP2, HP, PCDHGB2, LRCOL1, FNDC8, CCL22, C16orf78, TAF7L, MEPE, PPP1R27, EOMES, C22orf31, SLC17A3, GJC2, BHLHA15, GOLGA8R, GALNTL5, MZB1, ZIM2, OTOP2, NR5A1, XG, TMEM139, IGF2,
ASTL, CTSW, RIPPLY2, TH, TPPP3, SCNN1D, DMRT1, SLC36A3, OR1B1, OR13A1, MAGEA12, POTEF, FOXP3, SYTL4, PXT1, GRAPL, FGF16, RTN4RL1, ITPKA, TRPM2, NELL1, APOL4, MAPK11, LST1, GPRC5D,
GUCA2A, KCNK16, DNAJC22, MYO19, APLP1, RFX7, CEP104, SYNGAP1, SH3BP5, SQLE, CTDNEP1, FBXO44, APOO, PRMT1, GXYLT1, CARF, TMEM65, GOLM1, ADAM8, AQP4, SLC19A2, RSPO4, CD164, GMIP, B4GALT7,
DNAJA1, GDF6, GRWD1, ARHGAP18, OLFM3, MYH3, ABI3, BAAT, ARMCX6, PCDHB14, SLC25A29, MXRA5, DNER, C1orf35, SUGP2, ST8SIA5, LYPLA1, ICA1L, LSM3, NXF1, SVOPL, CGRRF1, METRN, KDELR1, HCN4,
LPAR6, UBTD2, PRDX2, MAP7D2, ATOX1, TRIM4, TNFAIP8L2-SCNM1, COPS9, VENTX, BRAP, GJB7, NUDT9, TIMM44, CAPG, GTF2E2, SLC35B4, ZNF273, RHBDL3, EME1, SMARCA5, SLC35E2B, ACVR1C

Decreased expression (126):
TRIM58, C3orf49, PLA2G2A, KCNK7, CITED1, GAL, H3C1, GALNT9, TRPV6, CDCP2, SGPP2, TNR, OR10A2, NCF2, ADGRE3, HES3, PKP1, TRIM17, TMTC4, RUFY4, OPTC, MRAP, ZBTB16, HMX2, PSORS1C2,
ITIH2, SPHKAP, IGSF6, CYP2C8, MROH5, SLC23A3, IRX3, TACSTD2, ATG4A, CYS1, OR10AG1, PDGFC, DDR2, FAT3, SESTD1, MAP4K1, PPP1CC, PLPPR4, MINK1, LYPD6B, RAB23, MTNAP1, E2F2, ZBTB12, ADAM21,
OR4D1, ANAPC2, NLGN3, PTPRR, TBX6, OOEP, BTBD10, UNC79, SDC2, TNS2, AOC3, B3GALT1, PRKD1, KNL1, GGT1, MLST8, MALRD1, TMEM102, ADRA1D, COQ7, IZUMO2, ARL5B, ABCD1, PRRT1, CDH18,
TAS2R31, TNN, ZNF483, POLR3H, ILDR1, GRHL1, CALB1, NELFA, ACOT2, CERS2, NMU, TRUB1, PPP4R4, STRN3, AGPS, SHD, POU3F1, PPM1H, MBD5, ASB13, ZC3H4, RSPO2, DNAH1, DYNLT2B, NRDE2,
XKR9, HTATIP2, MSH4, TMEM120A, SLC16A10, RAB5A, RAD23B, NTRK3, PIGQ, MAN2A1, CACNB2, WDFY3, SERTAD2, COQ2, EAF2, PRSS3, PEX11B, MAOB, EIF2B5, DHX57, IFRD1, BCL3, GCK, COL13A1, FN1,
MECOM

Gene list: FAM131A
family with sequence similarity 131, member A.  (NCBI Entrez Gene Database, 131408)
